# POU5F1

Organism: Homo sapiens
Source: Harmonizome dataset CM4AI KOLF21J CRISPRi Gene Perturbation Atlas
Set type: gene perturbation
Association: gene-gene perturbation associations by differential expression of gene A following perturbation of gene B
Measurement: gene expression by RNA-seq

POU class 5 homeobox 1. This gene encodes a transcription factor containing a POU homeodomain that plays a key role in embryonic development and stem cell pluripotency. Aberrant expression of this gene in adult tissues is associated with tumorigenesis. This gene can participate in a translocation with the Ewing's sarcoma gene on chromosome 21, which also leads to tumor formation. Alternative splicing, as well as usage of alternative AUG and non-AUG translation initiation codons, results in multiple isoforms. One of the AUG start codons is polymorphic in human populations. Related pseudogenes have been identified on chromosomes 1, 3, 8, 10, and 12. [provided by RefSeq, Oct 2013] (NCBI Entrez Gene Database, 5460)

Increased expression (1000):
SVIL, ZNF503, LHX2, LHX5, FBN2, MID1, DLX5, LMNA, FGF17, SLIT2, TENM3, STC1, WSB1, POSTN, PAX3, LURAP1L, TFPI, MSX2, RHEX, SAMD14, PTPN21, ALDH3B2, ZNF703, GREB1L, EPN3,
GABRG3, B3GNT8, SGPP2, ARAP2, SVEP1, ZSWIM6, KCNG2, GLI3, PAPOLB, TMPRSS4, STX19, IRS4, MECOM, PCDH7, SEPTIN11, FGF3, WWOX, ZFHX4, PALLD, DMD, EFCC1, THRB, CDH10, KLRB1, CUX1,
FEZF2, KCTD4, VWC2L, ACADL, NR2F1, CNTN2, SEMA5A, SHTN1, PAX6, PAX2, SOX14, HOMER3, CYP2E1, SLC5A4, SOX5, GJA9, PIGZ, TNFRSF19, COL6A6, DPP10, MC1R, SAMD11, ABO, RHCG, SELENOP,
CABCOCO1, C17orf113, ATP10B, TFAP2B, GPC3, PXYLP1, CCDC71L, SOX11, SLC2A3, DLX6, TENM4, FYN, NKAIN3, CACNB3, TEAD1, PLEKHM3, CCDC85A, TLE4, MEIS2, HMGN3, HS6ST3, ODC1, MUC15, BBS9, PRTG,
DLX3, HMGA2, SKIDA1, MPPED2, PCDH11X, RHOU, TRHR, GOLGA8T, BTG1, SNAP91, ADRA2A, SMPD1, CNGB1, DKK1, LMX1A, SETBP1, KCNA7, KCNA4, RIN1, ADGRL2, BCL2L11, IP6K3, CDH17, NRP1, SIGLEC15,
KIFC2, SCNN1D, TF, TG, MXRA7, GOLGB1, DMRTA2, CWH43, ILDR2, TEX12, PROK2, COL6A5, GRIN3A, PCDH12, COL17A1, NRIP2, TEKT5, VWA3A, BAHCC1, C2CD4D, ENTPD2, CGB7, KCTD21, MAB21L2, ALDH3B1,
CD53, KCNF1, NIPAL4, SLC6A17, CAMK2B, MKRN3, KLHL41, DUOX2, NOX3, UBE3D, HSPA1L, KRT222, ESYT2, CRYBB3, C11orf96, BTNL2, SERPINB13, TNR, TCEANC, NOG, TCEA3, ASAP2, AKR1B15, LRRC4C, ACOX2,
GAL3ST2, TFAP2C, PCDHGB6, VAX1, FOXP1, GP1BB, SMIM22, OR9Q1, GPR50, CSPG4, TCF21, RUFY4, NTSR2, FZD3, CARD9, ERP27, FADS6, VCAM1, KCNJ10, NNMT, HTR4, CCNO, JMY, BPIFC, PPP1R3G,
TCN1, IL33, FOXG1, ARL4C, KIF12, CD226, DCST1, NFE2, WFDC11, WFDC13, RCN2, TWIST1, ST8SIA6, RNASE1, FGF9, ENC1, EMCN, UGGT2, CYP4A22, FAM9C, NWD2, SERTM1, CSNK2A3, CAMSAP2, CDK14,
CRYGN, WNT8B, HIPK4, COPZ2, OR6A2, SLC28A2, PTGER1, C3orf22, DRP2, BIRC3, GFI1, SLC39A4, REN, SP7, FBLN1, MYOM2, MUSK, SLC30A4, PAX9, DSG3, RNF43, CLEC19A, GSX2, CCNB3, HES7,
CILP, SLC35G5, DCAF4L1, DACH2, TRIM15, BTC, ATP11B, SLC26A4, COLEC10, USP26, UCN, EQTN, CSRP3, CSRP2, CFAP74, CD274, ZNF285, CST11, UPK3A, RNF17, TMPRSS11F, SIX6, GPR75, NRN1, ANGPT4,
ARHGDIB, ZNF98, PLCXD3, NKX3-2, OR2A7, PCDHA3, WSCD2, PTPRQ, IFIT2, ARL5C, PCDHB13, IRF8, AMBP, VSX2, THPO, ARHGAP9, FAM178B, ULBP3, ZIC4, DMBX1, TPTE, MIA, SH3TC2, PRR18, S100P,
CNTFR, ASIC4, PCDHGC3, MROH5, C4orf50, CSAG2, GATA3, MDK, HTR3E, ZNF441, XKR3, ENKUR, ABCC12, COL3A1, MYZAP, RSPH4A, FMO3, CXCL13, GPR35, CAPN9, CLDN18, ZNF524, DDC, NFIA, NECTIN4,
TSPOAP1, CCDC198, G6PC1, CIBAR1, CFAP141, MPIG6B, CFAP206, CFAP299, GLYATL1B, PVALEF, ZNF593OS, RALYL, PTCHD4, LTBP1, EPHA7, GPHRA, ZNF275, DLK1, MEST, SIX3, PTPRD, MAP2, DNAJC15, LMAN1, ABCA4,
CLDN4, ABT1, CLEC7A, DLX4, ZIC1, KIAA0319L, ARHGAP15, SLC35F3, CAPN6, PDE11A, CUBN, RFESD, SIX1, PERP, LGR4, COL4A6, LIX1, SELENOK, MAML3, RAX, JUND, ST8SIA4, ADAMTS6, NEBL, MSI1,
ZFHX3, CDK5RAP2, STRADA, SNX18, RERE, PHIP, SMAD3, CRABP2, PTMS, VPS37C, MAF, GRIA1, FZD8, SESTD1, AUTS2, C14orf39, ARHGEF3, GPM6A, DACH1, PHACTR1, STON2, NELL2, HPSE2, MAN1A2, STOM,
TMTC2, EDIL3, ROR2, CEMIP2, EVL, CPEB2, ZNF423, DENND2B, ADAM17, PKIG, CAMK2D, ARID1A, FAM110A, RYR3, RNF212, GUCY1A1, ISYNA1, TBX3, HSF2BP, ARSG, ERBB4, UBE2H, USP6NL, ZFP36L2, IKZF2,
PRKN, TSPAN14, COG6, H2BC10, DUSP10, SSBP2, TMEM109, PDGFC, TPM1, GRHL3, ABI2, STT3B, NEDD4L, DENND1B, WNT7B, MRC2, MYO3B, RGL1, LMO1, AMOTL1, ZNF516, CDH2, PRDM1, TGFBR1, AP2A2,
GOLGA4, LEAP2, SEMA6D, CCDC57, ARL6IP1, SMAD2, SVIP, ATP2B1, ZNF227, POC5, HES1, ZNF385B, PRKD3, CADM1, RNF6, CCSER1, OSBPL2, SHROOM3, VPS13C, TTYH1, KRT8, SP6, DNASE1L2, LTC4S, FEZF1,
CCKBR, PCDH17, SEC22B, TET2, MACROH2A2, PAIP1, GSN, PFN2, GNG4, ZNF91, TMEM54, BIVM, FIGN, HEBP2, MINDY1, SCIN, PCDHB10, FIGNL2, TRPM3, MAFB, ENO4, CRISPLD1, DND1, OR1F1, GAS7,
ERCC1, TBC1D9, POLR3C, GUCY1B1, SNRNP27, C6orf141, RNF115, TBCK, PGCKA1, TARBP1, FGF8, OPTN, TPT1, SMOC1, EPHA4, ANK3, DSTN, CNTN4, DEPDC1, RNF180, RALGDS, HOPX, CACNA2D4, SNTN, TRAM1L1,
SDK2, TCF12, LAMB1, SNRNP200, MMD, IDH2, PAFAH2, GJA1, SDC2, AKAP13, NRCAM, ST6GAL2, SHB, FGFBP3, ADGRL3, GNAS, SLC7A11, COL5A2, SEMA3E, CTNNA3, RAI1, TTC3, PDZRN4, RSPO3, CTNNBIP1,
FLRT2, FJX1, CHFR, HDAC8, PTPRM, SLC25A13, CDH11, HECTD2, SFRP1, CSTPP1, FSTL1, PRDM16, ABI1, KDM4B, GABRB2, BMP7, MACROH2A1, EGF, MED13L, POGLUT1, ITGB1, FBLN7, TCAF1, GADD45A, ELF5,
SRP14, LIN54, RIN2, NOTCH2NLC, ASXL1, IL17RD, CTDSPL, HSD17B14, TNS3, CEP57, IER5L, SCMH1, MN1, PGAP1, PPM1L, N4BP2L2, NF1, ALCAM, TJP2, KIAA1217, ARHGAP10, HECA, TPBG, BNIP2, CDC42EP4,
TRIM38, NSD2, SHC3, TTC7B, ACSM3, ATF7IP, PPP4R1, FAM171B, MLLT3, FOXP4, PIK3R2, MAP1B, SERTAD2, CDC14A, ARK2C, ZNF608, SAT1, TAPBPL, MDGA1, CD248, DENND6B, SH2D5, ZBTB16, BBS12, STPG4,
CSGALNACT2, PEX11B, CITED2, PPP2R5C, WNT5A, ZSCAN18, GHR, SCCPDH, EFNA5, UHRF2, KIFC1, ACOX3, DNAJA1, ABRACL, KLF12, SYT7, LATS1, IGFBP5, ARHGEF38, PDE6B, GLIS3, SRP9, MSH5, SLC35F5, TSPAN2,
SEPTIN8, WNT5B, PIAS1, DPYD, SYNRG, LRRC75A, OTX2, UBA2, MAP3K10, CIT, HECTD4, KIRREL1, PREX1, APOLD1, KIF13B, PDCL, TOP3A, PPM1E, ID2, MPPED1, SLC36A4, CDK17, CCDC66, ZNF518B, IRF2BP2,
ATP13A4, SLC10A7, HAPLN1, ZMIZ1, MAPK10, FLRT3, SCYL2, PAX7, ZNF431, NKTR, ZNF362, PPA2, SLC60A2, PIK3R3, ZNF213, SOX9, TMEM200C, FBXW10B, PDLIM5, CDH6, DTNBP1, RABL2B, ARHGAP5, TMSB15C, ANXA2,
HESX1, SUFU, LSAMP, LRRC41, MEIS1, COL11A1, UBXN4, ADARB1, SERINC5, PLEKHG1, TASOR, LIN28B, GPATCH2, ACP3, CLVS1, KDELR1, PIGM, ATG7, AFF2, TP53I11, NEDD9, NFKBID, PHF12, SIPA1L2, PHC2,
OPA1, SNIP1, ZNF629, CD59, GRIK2, MECP2, PDE10A, FASTKD4, BAZ2B, DOP1A, MCC, DNAAF9, CREBBP, ZNF354C, ARID3A, SSR4, AAGAB, ARHGAP29, KDM6B, ZNF148, TP53INP1, FBRS, CD99, TMSB10, CCDC60,
DRC11, SHISA2, SYNE2, GREB1, BASP1, NPAS2, CWC15, FBXL20, NTN1, FERMT2, PCSK5, DSC2, PRICKLE1, RDX, ZFAND3, KLHDC10, ERV3-1, BKGD, RFX2, PKNOX2, PRDM15, PCDH9, IGFBP3, FZD5, MACF1,
SOX6, PPP2R2B, LNPEP, LRP2, DAAM1, ZSCAN12, GREM1, TMC4, CCDC85C, PDXDC1, FBXO11, SYDE2, NAV3, DIO3, GKAP1, SRGAP2B, PTPRF, NEMF, TNC, RBBP4, CCND1, CACNA1D, E2F5, CBX5, TMSB15A,
ITCH, POC1B-DUSP6, UBE2R2, DDHD2, SLC44A5, HES4, AHDC1, MSL3, WWC1, PLD3, NLGN2, SH3BGRL2, SERINC2, ZNF800, MYO6, KMT5B, RNF122, MSI2, BNIP3L, SERTAD4, CMTR2, TMEFF1, C2orf68, PAK3, NCOA2,
MTUS2, ATG4A, WWC3, EFNA1, CDH1, TAB2, CREBRF, USP47, TAF10, PI4K2B, CYFIP1, ALG11, ARMCX3, LYSMD1, TM9SF1, PTGFRN, STON1, MKI67, POMT1, BMP4, ZNF445, LEMD1, PEX14, KAT2B, PCDH18,
EML1, IL1RAPL1, PTPRJ, FST, TENT2, FRZB, FBXO16, KLF7, FZD2, OMA1, ST6GALNAC5, CENPF, RTTN, CUTA, NRG1, KLF8, CAB39L, IQCE, TMCC1, MXD3, PPP6R2, SPRED3, ARMH4, SECISBP2L, NPY2R,
RGS8, SCD5, GRIN3B, IGFBP2, RABGAP1, TMPRSS13, ADRA1B, GAD2, HCST, GYPB, FOXA1, ACTL8, CHRD, GPR87, OSTN, CCDC160, BCORL1, SPRY1, ZKSCAN7, EPHB3, TOP6BL, MROH1, CFAP251, HS6ST2, PXMP4,
DIABLO, IRAK2, PDE1A, C8orf34, NYNRIN, ZNF521, PAMR1, GAD1, FAM168B, ITGB8, POGLUT3, NIPBL, TRANK1, LRRC9, CNTN5, TTC29, UNC5C, SLC6A16, FHIT, FOXO3, ID1, PPIL6, DONSON, SOBP, MIMS2,
SLC35F6, FAAH2, CXorf38, USP2, HNRNPLL, DCAF7, RUFY1, METTL24, PRKAA2, DSP, RASSF2, FBXL2, CREG1, ZNF37A, COL4A5, SOCS5, NRIP1, FBXO3, KAT6A, RAB11A, EPSTI1, PMEL, FHOD3, KCNJ13, TRPS1,
CHPF2, ATP6V1H, FPGT, SLC4A10, MMP24OS, EFNB2, FSIP2, COL27A1, MARCKS, ALDH1A2, ZNF280B, PPP2R2D, CTNNA1, PLEKHA1, RAB9B, ZNF804A, MTCL2, GNPAT, AMBRA1, NDEL1, GIPC1, MAGI3, SHROOM4, PCNX4, KLF5,
QKI, KALRN, PPM1D, NPAS1, FBXW4, EPB41, USP38, RBP4, TTLL9, TOMM20L, SCN2A, CD6, ZNF527, FAT3, ITFG1, PHYHIPL, SIK2, MXRA8, MBNL2, IGDCC3, HSPA12A, ARID5B, LCA5, SOS1, LAPTM4A

Decreased expression (790):
CTCFL, CNMD, UGP2, TERF1, ADCY2, NDUFAF2, CRIPTO, PTMA, TXLNG, MT1X, BNC2, COL23A1, PYCARD, DNMT3B, RHOV, H4C11, WDR93, G0S2, NUDT4B, ISOC2, TARS1, HSD17B4, HVCN1, GPC6, AKR1A1,
GABRG2, POU5F1, CCDC180, RBM47, TUBB2B, RPS18, RAB43, SEMA3A, CNTNAP3, PMAIP1, RPS12, NME2, GRIA4, FABP5, ROBO2, BAIAP2L2, KDM4C, ADAMTS16, FLT1, DGKB, ENTR1, JADE1, RPS8, NARS1, NRXN1,
SPATS2L, PHC1, GULP1, RPL11, CD24, DPPA4, RPL39L, MTHFD1, POLR3G, RCC2, AASS, GFPT2, OSBPL10, METTL22, INSYN2B, TBXA2R, SORBS1, RYR1, PNMA8C, UNC13A, SMPDL3A, MYH11, U2AF1, GREM2, NXPH3,
PGAM2, IL15RA, CNGB3, PFKFB1, CCDC163, ACOT6, MEIG1, SLIRP, FKBP1C, TP53INP2, IL17C, NPIPA7, SLC14A1, NT5E, TMPRSS7, RAB40A, CDKL4, ATP6V1G2, ERVV-2, NLRP2, ZNF404, MST1, ZNF799, ARHGEF33, PRSS35,
ADAM11, RUNX3, TRIM73, SPRR2F, RIPOR2, USO1, RAC1, EDA, RSL1D1, GALNT17, RPS6, DDX21, NLGN4X, PARP1, GRID2, NIFK, PHF5A, JARID2, MSH2, SCD, THBS2, HTR1F, DDIT4L, TNFSF11, SCGB3A2,
RIDA, HSPA9, PODXL, MID1IP1, GART, PALS2, IFITM2, TUBB3, FBXL16, WWC2, PPM1B, PLCD3, LDB2, PPP1R14B, TICRR, ITPR2, C1QBP, ZNF589, PRUNE2, ADSS2, PTPRZ1, NOP56, FAM124A, CFAP96, GET3,
GPM6B, SIRAL1, ZMAT4, COX16, C1orf94, HSPA8, RNF207, LINGO3, NANOGP8, NR1D1, BCL6B, TOMM7, RRAS2, DCUN1D5, FUS, VASH2, COX7C, FBXW7, FOXO1, LHFPL2, PRDX1, FAM47E, ERVMER34-1, TMEM178B, GAL,
CARD11, ITGA6, SUMO1, YWHAB, NASP, MRPL51, CALN1, ZNF827, USP32, LSM6, CDCP1, C13orf42, HCCS, PMM2, ADPRHL1, RASGRF2, ZNF57, SPATA20, RHBG, RBPMS2, PDCD11, PCSK2, BRINP1, SKIL, MIF,
ZNRF3, RPL36AL, MED19, NPM1, APEX1, STOML2, CTSC, TALDO1, TNFRSF12A, TMEM220, TIPIN, PLPP1, RYR2, KCTD8, COL6A1, RPL22L1, EIF5B, RASGEF1A, RARRES2, PGK1, MTDH, CTSV, WDFY2, TUBA4A, METAP1D,
PTGES3, UQCC3, SERBP1, NAPA, MRPS34, POP5, FGFR4, MGAT4C, SCG3, CNOT7, TXNDC17, ENPP1, TBC1D8, SYT14, FAM78B, SFMBT1, WDR43, RAB5C, RASAL2, ARL4D, UCHL1, AAMP, YTHDC2, TRNAU1AP, GPATCH4,
GRIA3, ANKRD28, GNA14, IFITM1, TNRC6A, SYN3, CYP2S1, APRT, NUCLEOLIN, SASH1, IQGAP2, RPS16, CLMP, ZXDC, L1TD1, FMO5, BCHE, KCTD16, NGFR, DUSP28, GTF2E1, ZNF202, VCL, HPS1, PTPRN2,
MLKL, SF3A3, PABPC4, GNGT1, PHF21B, RPL37, N4BP3, TRAF2, RPS10, GABRA2, NOC2L, CALM1, DLGAP1, RRP1B, UNC5D, PSIP1, TMEM205, VSTM4, SCARF2, DEPTOR, SAMD1, HMGB1, CRYGD, PFKP, NOP10,
KDR, NOP16, DNER, HNRNPU, ARHGAP42, SYVN1, TUBA1C, SGK1, PTBP1, ADD2, POM121, HTR7, SH3GL3, ANOS1, RPL38, MMP16, POLR3K, GALR1, KANSL1L, CHST4, MCM3, PRELID1, SSBP1, AP3B2, MOCS3,
DIAPH2, PGBD5, S100A10, BTF3, IDH3B, SHISA9, AXL, SACK1F, LDHA, XPO4, FADD, ZNF816, USP44, ILF3, EPN1, SF3B1, KANK1, SYT2, RAMAC, TBCD, SORL1, ILF2, ROR1, LYAR, MRPL50,
UGCG, FRAS1, ATAD3B, MAGOH, RIMKLA, TRIM2, KCNG3, CACNA2D1, YWHAH, ST6GALNAC3, CYB5R3, SIX4, EIF4E2, NUDC, SIGMAR1, RNPS1, H2AZ1, PPP1R16B, MYC, FGD3, C8orf88, THADA, EIF2S2, ACSL1, PAPPA2,
PRMT3, CLMB, SH2B3, GCNT4, FHL1, B3GALT5, SLC7A3, FGF2, ARPC5L, TESC, E2F3, PID1, CCT4, CERS2, NDUFB9, SP110, CRACR2B, CGNL1, CHST1, ZNF442, OOEP, PFN1, SNU13, ARL8B, NT5DC3,
CACNA1A, SUPT20H, ST7, FGFR2, FN3K, EFR3A, NUP210L, RPL26, BUD31, MRPL17, POLR2F, RPL23A, SET, GALT, B3GALT1, RFLNB, LACTB, DNAJB6, USP10, TRAPPC3, ZMAT1, HSP90AB1, PUSL1, FOXH1, LIMA1,
FXN, GDPD2, SLTM, EEF2, RPS19, SYT10, NR2F6, UBE2G1, TOMM6, SPARCL1, PILRB, TRAPPC12, TRA2B, CSNK1G2, MTREX, ZNF316, UBE2D2, PLA2G3, LARP1, SACK1E, MYSM1, ADI1, SSRP1, AADACL3, FBXO4,
CALCRL, ZNF732, DHRS4L2, TPST2, UQCRFS1, STAU2, IGF1R, CALHM6, RPS5, CENPX, PKNOX1, DUT, RPLP1, SHANK2, EIF3A, ZMYND19, PDZD8, A2ML1, PRDX3, AMD1, TAP2, RRBP1, PAK1IP1, PEBP1, SLC25A38,
PROCR, RIC8B, PTPRG, NANOG, DSCC1, CCN2, PSMD7, CD9, TEX2, CACHD1, HRH2, LEO1, DNLZ, CPA6, GAL3ST4, ISOC1, SF3B3, CTPS2, HSPD1, HNRNPL, TRMT10C, SLC24A2, RPS27, DSEL, BEND3,
EIF3D, HNRNPM, COBL, ETV1, FOXN3, MTA3, IMP3, PSAT1, AK4, HDAC2, CACNA2D3, DDX60L, ZNF792, USP9X, SYN1, RPS24, AFP, PLAT, PSMA2, PGAM1, EXOSC1, MDN1, SYNCRIP, CNTLN, LMCD1,
THY1, KHDRBS2, TKT, C1GALT1, RPL41, GRIN2B, SH3GL2, QSER1, MAP1S, RPL35A, PPP1R21, GRM4, SNRPD2, FHL3, KDM8, TMEM131L, XPO1, OPCML, SNRPD3, BCAS4, CBX3, CCNC, RPL12, GPR176, TMEM45A,
CADM2, HS3ST2, RBM19, GYG2, GPRIN3, CEBPZ, TCERG1, GNG10, CTTNBP2, SPRY4, ELOVL6, PPRC1, MMS22L, OLFM2, RHEB, NUDT15, MVD, DDX18, TRIM28, RAP1GAP2, CCT5, PHLPP1, DPYSL2, BLCAP, JAK1,
ATF7IP2, NQO2, NUDT3, RABGAP1L, MDH2, SEC61G, ZNF488, NUP35, FRS3, RCSD1, SCN4B, ZNF225, GTF2F2, COPS7B, PSMB4, IER2, ZNF281, RPS17, PGM1, TAF9, CDC20, EXTL2, EPRS1, CSMD1, MRPL4,
HS3ST5, CDC25A, BMS1, MRPL13, TIMCC, NTMT1, CBR1, CTH, SS18L2, NSD1, PUS7, VIM, ZDHHC23, AP1S3, NOLC1, NME1, IFNGR1, RPS9, CSMD2, IFI30, GAPDH, SLC52A2, NOL8, SEPHS1, DLEC1,
HPSE, GPI, ATP2A3, DHX33, DAB1, SCARB1, POLR2I, KLRG1, MAST3, LAPTM4B, ACOXL, CHEK2, PCBP1, DNAJC2, ORAI1, TMEM106C, PRR15, ATP5MC1, MT1G, GCNT2, H2AC6, SCLY, UNC119, OTUD4, NOL9,
PLAAT3, TRERF1, FKBP4, CEP85L, E2F4, SYT6, FGD4, SF3B2, ATP1B3, SNRPN, RGS5, RRAS, DHX8, SACS, YBX3, ACTRT3, KRAS, SEPTIN4, ENDOD1, SLC22A2, PAICS, CYCS, PYCR1, LZTS3, NPIPA6,
TRIM47, MST1R, SRSF2, CALR3, RHBDL1, LMNTD2, NIPSNAP3B, VPS26C, TMIE, MRPL12, CNOT3, TRPC3, LSMEM2, TFAP2E, STOX2, SYPL2, PABPC1L2B, SYCE3, KHSRP, MOG, BRIX1, GABRB3, NME4, PECR, UBE2E2,
NOCT, VWDE, FOXB1, PARP12, GALNT13, NR3C1, ZC3H18, DBNDD2, RPL35, ADAMTS20, ZW10, NUDT5, MRPS23, CACNB1, ADORA2A, PPID, ASGR1, ENY2, GAREM1, YWHAG, YY1, JPT1, SAE1, TPM3, POLR1E,
OLFML3, ZNF483, GINS1, GMDS, HNRNPA3, XYLT1, GLRX5, NDUFAF4, JPH4, ZNF134, EIF1AX, TRABD2B, RRM2B, TFR2, ALG1, LRP8, NACC2, PPIP5K1, GNA12, CLPX, NUDCD1, GSK3A, ARMC6, SLC25A17, UBIAD1,
NRP2, EOLA2, F11R, TAF1D, HDAC3, SORD, EIF4A1, MSTO1, ZDHHC22, EEIG2, SUN1, PDZD2, SLC27A3, POU5F1B, BCCIP, ZFAND6, ENO1, ATP11C, CTBP2, SOD1, PRKX, USP12, MAP2K6, PRR13, QTRT1,
NOPCHAP1, IL27RA, RPS26, TRNP1, PPAN, PANK2, DISC1, G3BP2, TCOF1, CCNA2, HNRNPA2B1, NUS1, RPLP0, LARS1, DDT
